Organism: Mus musculus (genes given as human orthologs)
Source: ChEA3 benchmark signatures
Content: genes that go down after a single transcription factor is knocked out, knocked down or overexpressed (GEO study)

Genes (120):
- JAKMIP1 (janus kinase and microtubule interacting protein 1)
- UTP18 (UTP18 small subunit processome component)
- MAP4K2 (mitogen-activated protein kinase kinase kinase kinase 2)
- CNN3 (calponin 3)
- TMOD4 (tropomodulin 4)
- LSM14B (LSM family member 14B)
- PLK2 (polo like kinase 2)
- SLC15A2 (solute carrier family 15 member 2)
- SPATA13 (spermatogenesis associated 13)
- ENDOU (endonuclease, poly(U) specific)
- TRIB2 (tribbles pseudokinase 2)
- RSRC1 (arginine and serine rich coiled-coil 1)
- ARHGAP26 (Rho GTPase activating protein 26)
- ALDH9A1 (aldehyde dehydrogenase 9 family member A1)
- MAP3K8 (mitogen-activated protein kinase kinase kinase 8)
- HMBOX1 (homeobox containing 1)
- GCSAM (germinal center associated signaling and motility)
- SNHG1 (small nucleolar RNA host gene 1)
- SNRNP200 (small nuclear ribonucleoprotein U5 subunit 200)
- DUSP4 (dual specificity phosphatase 4)
- CRYBG3 (crystallin beta-gamma domain containing 3)
- NEAT1 (nuclear paraspeckle assembly transcript 1)
- CIRBP (cold inducible RNA binding protein)
- PFN2 (profilin 2)
- HYCC2 (hyccin PI4KA lipid kinase complex subunit 2)
- MREG (melanoregulin)
- GBP7 (guanylate binding protein 7)
- TSLIG3B (tRNA splicing ligase complex subunit 3B)
- TEX30 (testis expressed 30)
- RASD1 (ras related dexamethasone induced 1)
- PI4KB (phosphatidylinositol 4-kinase beta)
- GFI1 (growth factor independent 1 transcriptional repressor)
- ACTR3B (actin related protein 3B)
- CBX7 (chromobox 7)
- ST3GAL5 (ST3 beta-galactoside alpha-2,3-sialyltransferase 5)
- AICDA (activation induced cytidine deaminase)
- CARNS1 (carnosine synthase 1)
- ADRB2 (adrenoceptor beta 2)
- PDZD8 (PDZ domain containing 8)
- SSBP2 (single stranded DNA binding protein 2)
- CIB1 (calcium and integrin binding 1)
- BASP1 (brain abundant membrane attached signal protein 1)
- ITPR1 (inositol 1,4,5-trisphosphate receptor type 1)
- SERINC5 (serine incorporator 5)
- MAFK (MAF bZIP transcription factor K)
- MSS51 (MSS51 mitochondrial translational activator)
- CXCR4 (C-X-C motif chemokine receptor 4)
- PARP1 (poly(ADP-ribose) polymerase 1)
- MEX3D (mex-3 RNA binding family member D)
- PIP4K2B (phosphatidylinositol-5-phosphate 4-kinase type 2 beta)
- PLCXD2 (phosphatidylinositol specific phospholipase C X domain containing 2)
- STK38L (serine/threonine kinase 38 like)
- PRR5 (proline rich 5)
- CRISP3 (cysteine rich secretory protein 3)
- PIANP (PILR alpha associated neural protein)
- ANKRD50 (ankyrin repeat domain 50)
- SLF1 (SMC5/6 complex localization factor 1)
- DUSP6 (dual specificity phosphatase 6)
- PDE7A (phosphodiesterase 7A)
- SLF2 (SMC5/6 complex localization factor 2)
- NAB2 (NGFI-A binding protein 2)
- GH1 (growth hormone 1)
- STK25 (serine/threonine kinase 25)
- SLC26A11 (solute carrier family 26 member 11)
- GCH1 (GTP cyclohydrolase 1)
- KLHL42 (kelch like family member 42)
- SMAD1 (SMAD family member 1)
- TMEM68 (transmembrane protein 68)
- IFNAR1 (interferon alpha and beta receptor subunit 1)
- COL6A4P1 (collagen type VI alpha 4 pseudogene 1)
- MGST2 (microsomal glutathione S-transferase 2)
- SCMH1 (Scm polycomb group protein homolog 1)
- MNDA (myeloid cell nuclear differentiation antigen)
- EPHA2 (EPH receptor A2)
- RASSF6 (Ras association domain family member 6)
- SDC4 (syndecan 4)
- ZNF106 (zinc finger protein 106)
- CPNE4 (copine 4)
- CEP290 (centrosomal protein 290)
- GPRC5B (G protein-coupled receptor class C group 5 member B)
- ATAD2B (ATPase family AAA domain containing 2B)
- GAD1 (glutamate decarboxylase 1)
- ANKRD37 (ankyrin repeat domain 37)
- RAPGEF3 (Rap guanine nucleotide exchange factor 3)
- CDK5RAP1 (CDK5RAP1 mitochondrial tRNA methylthiotransferase)
- AKAP12 (A-kinase anchoring protein 12)
- THUMPD1 (THUMP domain 1 NAT10 acetyltransferase adaptor)
- DMXL1 (Dmx like 1)
- CAMK2D (calcium/calmodulin dependent protein kinase II delta)
- UBE2T (ubiquitin conjugating enzyme E2 T)
- CHD9 (chromodomain helicase DNA binding protein 9)
- PER1 (period circadian regulator 1)
- CHM (CHM Rab escort protein)
- AFG2B (AAA ATPase AFG2B)
- YTHDC2 (YTH N6-methyladenosine RNA binding protein C2)
- RGL1 (ral guanine nucleotide dissociation stimulator like 1)
- MTHFS (methenyltetrahydrofolate synthetase)
- ETS1 (ETS proto-oncogene 1, transcription factor)
- OARD1 (O-acyl-ADP-ribose deacylase 1)
- GOLT1B (golgi transport 1B)
- EIF4G3 (eukaryotic translation initiation factor 4 gamma 3)
- TUT4 (terminal uridylyl transferase 4)
- PYHIN1 (pyrin and HIN domain family member 1)
- CECR2 (CECR2 histone acetyl-lysine reader)
- FAM204A (family with sequence similarity 204 member A)
- ZBTB11 (zinc finger and BTB domain containing 11)
- SLCO4A1 (solute carrier organic anion transporter family member 4A1)
- GPAT3 (glycerol-3-phosphate acyltransferase 3)
- TULP4 (TUB like protein 4)
- SAXO6 (stabilizer of axonemal microtubules 6)
- IGHG1 (immunoglobulin heavy constant gamma 1 (G1m marker))
- IGHG3 (immunoglobulin heavy constant gamma 3 (G3m marker))
- NELFA (negative elongation factor complex member A)
- RGS13 (regulator of G protein signaling 13)
- IRF2 (interferon regulatory factor 2)
- TLR1 (toll like receptor 1)
- PPWD1 (peptidylprolyl isomerase domain and WD repeat containing 1)
- IRAG2 (inositol 1,4,5-triphosphate receptor associated 2)
- ALCAM (activated leukocyte cell adhesion molecule)
- SINHCAF (SIN3-HDAC complex associated factor)

Experiment: KCNIP3 KO MOUSE GSE16874 CREEDSID GENE 1030 DOWN
